hexestrol-6252
Homo sapiens, Harmonizome dataset CMAP Signatures of Differentially Expressed Genes for Small Molecules

Set type: small molecule perturbation
Association: gene-small molecule associations by differential expression of gene following small molecule perturbation
Measurement: gene expression by microarray

Increased expression (99):
SGK1, ADCK2, SOX9, SPTBN1, TENT5C, HSPA6, ICOS, PTGER3, MAFF, CRYGC, RORC, APBA3, EGR3, DDIT3, DUSP1, SAMD9, MAPRE2, IFT54, RGS2, SLC1A7, PPT2, SLC12A4, EGR1, HBEGF, PLSCR3,
AREG, FOS, GPR27, IL4R, PI4K2A, PDCD2, CXCR4, AMPD3, BAZ1B, SH3BP2, TRD, SCN11A, MYOF, USB1, MVD, USP34, KHK, TIMM17A, PRF1, KLF6, TBL1Y, ITGA10, DCAF17, ZFP36, ZNF428,
ELL2, FLI1, MC5R, ALPK1, CSF1R, TLR2, SMC1A, PRB4, PLK4, TSPYL2, B4GALNT1, GRB10, ICAM1, PMAIP1, NUP188, TYMS, PHLDA1, FARP2, INPP1, DNPEP, PTX3, HOXC8, SLC44A1, RBM19, MEP1B,
MBNL2, PPP2R5C, SETD1A, CDH8, FRMD4B, ABCB9, IL6ST, EML3, KLHL25, PLXNA1, VAX2, GADD45B, PLD3, APBB2, PITX1, ATF3, IL27RA, GABRR2, CTDP1, TLE1, GEM, H2BC15, JUN, DNAJC28

Decreased expression (98):
- ABCC5 (ATP binding cassette subfamily C member 5)
- AGBL5 (AGBL carboxypeptidase 5)
- AHR (aryl hydrocarbon receptor)
- AKAP12 (A-kinase anchoring protein 12)
- ANKRD28 (ankyrin repeat domain 28)
- ANKZF1 (ankyrin repeat and zinc finger peptidyl tRNA hydrolase 1)
- APBB3 (amyloid beta precursor protein binding family B member 3)
- ATP8B1 (ATPase phospholipid transporting 8B1)
- BAK1 (BCL2 antagonist/killer 1)
- BAX (BCL2 associated X, apoptosis regulator)
- BCORL1 (BCL6 corepressor like 1)
- BMAL2 (basic helix-loop-helix ARNT like 2)
- BNIP2 (BCL2 interacting protein 2)
- C2CD2 (C2 calcium dependent domain containing 2)
- C5 (complement C5)
- CCDC15 (coiled-coil domain containing 15)
- CCDC85C (coiled-coil domain containing 85C)
- CDKL3 (cyclin dependent kinase like 3)
- DCAF10 (DDB1 and CUL4 associated factor 10)
- DCP1A (decapping mRNA 1A)
- DLEU2 (deleted in lymphocytic leukemia 2)
- DNAJB2 (DnaJ heat shock protein family (Hsp40) member B2)
- DRC4 (dynein regulatory complex subunit 4)
- DRC8 (dynein regulatory complex subunit 8)
- EFHC1 (EF-hand domain containing 1)
- EGLN2 (egl-9 family hypoxia inducible factor 2)
- EGLN3 (egl-9 family hypoxia inducible factor 3)
- EIF5A2 (eukaryotic translation initiation factor 5A2)
- EVPL (envoplakin)
- F8 (coagulation factor VIII)
- FAM193B (family with sequence similarity 193 member B)
- FANCC (FA complementation group C)
- GHR (growth hormone receptor)
- GNB1L (G protein subunit beta 1 like)
- GOLGA8B (golgin A8 family member B)
- GPALPP1 (GPALPP motifs containing 1)
- GPR137B (G protein-coupled receptor 137B)
- GSTT1 (glutathione S-transferase theta 1)
- HGSNAT (heparan-alpha-glucosaminide N-acetyltransferase)
- HIRA (histone cell cycle regulator)
- HP1BP3 (heterochromatin protein 1 binding protein 3)
- IFT81 (intraflagellar transport 81)
- IL15RA (interleukin 15 receptor subunit alpha)
- INPP5E (inositol polyphosphate-5-phosphatase E)
- IRF6 (interferon regulatory factor 6)
- IRX4 (iroquois homeobox 4)
- KCTD20 (potassium channel tetramerization domain containing 20)
- KIF1B (kinesin family member 1B)
- LCP1 (lymphocyte cytosolic protein 1)
- LHPP (phospholysine phosphohistidine inorganic pyrophosphate phosphatase)
- LMNB1 (lamin B1)
- LRFN3 (leucine rich repeat and fibronectin type III domain containing 3)
- LYRM9 (LYR motif containing 9)
- MAP3K14 (mitogen-activated protein kinase kinase kinase 14)
- MBTPS2 (membrane bound transcription factor peptidase, site 2)
- MFHAS1 (multifunctional ROCO family signaling regulator 1)
- MICALL2 (MICAL like 2)
- MRNIP (MRN complex interacting protein)
- MSANTD2 (Myb/SANT DNA binding domain containing 2)
- NECAP1 (NECAP endocytosis associated 1)
- PARD6A (par-6 family cell polarity regulator alpha)
- PCSK7 (proprotein convertase subtilisin/kexin type 7)
- PIK3C2B (phosphatidylinositol-4-phosphate 3-kinase catalytic subunit type 2 beta)
- PLCXD1 (phosphatidylinositol specific phospholipase C X domain containing 1)
- POLR3D (RNA polymerase III subunit D)
- PTBP2 (polypyrimidine tract binding protein 2)
- PUS7L (pseudouridine synthase 7 like)
- PYCR3 (pyrroline-5-carboxylate reductase 3)
- RCBTB1 (RCC1 and BTB domain containing protein 1)
- RGS19 (regulator of G protein signaling 19)
- RNF126P1 (ring finger protein 126 pseudogene 1)
- ROBO1 (roundabout guidance receptor 1)
- RUSF1 (RUS family member 1)
- SEC61A2 (SEC61 translocon subunit alpha 2)
- SETMAR (SET and mariner transposase domain methyltransferase)
- SLC39A7 (solute carrier family 39 member 7)
- SOAT1 (sterol O-acyltransferase 1)
- STBD1 (starch binding domain 1)
- STEAP3 (STEAP3 metalloreductase)
- STXBP2 (syntaxin binding protein 2)
- SUN2 (Sad1 and UNC84 domain containing 2)
- TAF1A (TATA-box binding protein associated factor, RNA polymerase I subunit A)
- TAF5L (TATA-box binding protein associated factor 5 like)
- TBL1XR1 (TBL1X/Y related 1)
- TDRD1 (tudor domain containing 1)
- TESK1 (testis associated actin remodelling kinase 1)
- TIMP2 (TIMP metallopeptidase inhibitor 2)
- TMA16 (translation machinery associated 16 homolog)
- TPST2 (tyrosylprotein sulfotransferase 2)
- TRAF5 (TNF receptor associated factor 5)
- VASP (vasodilator stimulated phosphoprotein)
- ZMAT5 (zinc finger matrin-type 5)
- ZNF248 (zinc finger protein 248)
- ZNF273 (zinc finger protein 273)
- ZNF276 (zinc finger protein 276)
- ZNF552 (zinc finger protein 552)
- ZNF668 (zinc finger protein 668)
- ZNF816 (zinc finger protein 816)
